AD-32-RF17_1uM
Homo sapiens, Harmonizome dataset NIBR DRUG-seq U2OS MoA Box Gene Expression Profiles

Dose=1uM, (3s,4r,5r)-N-Cyclopropyl-N'-[(2r)-1-Ethoxy-4-Methylpentan-2-Yl]-4-Hydroxy-N-[5-(Propan-2-Yl)pyridin-2-Yl]piperidine-3,5-Dicarboxamide, Renin Inhibitors;direct renin inhibitor targeting REN (Novartis, 25143506)

Link: https://pubchem.ncbi.nlm.nih.gov/compound/25143506
Set type: drug perturbation
Association: gene-drug perturbation associations by differential expression of gene following drug perturbation
Measurement: gene expression by RNA-seq

Increased expression (18):
PPDPF, CCNI, CDC20, ATP5F1E, HSPB1, ERCC1, RPS15, KRT18, SNRPB, MVP, RUVBL2, DCXR, C19orf33, RPS5, GAPDH, EIF5AL1, MPG, PCBP2

Decreased expression (10):
- MOCS3 (molybdenum cofactor synthesis 3)
- SMAD7 (SMAD family member 7)
- AZIN1 (antizyme inhibitor 1)
- TSPYL5 (TSPY like 5)
- NADK2 (NAD kinase 2, mitochondrial)
- ZNRF2 (zinc and ring finger 2)
- CPNE3 (copine 3)
- CCN2 (cellular communication network factor 2)
- MCL1 (MCL1 apoptosis regulator, BCL2 family member)
- DNAJB6 (DnaJ heat shock protein family (Hsp40) member B6)
